Organism: Homo sapiens
Source: CM4AI KOLF21J CRISPRi Gene Perturbation Atlas, Harmonizome

Up-regulated genes (262):
ABCA13, ABCA6, ABHD15, ADAMTSL5, ADGRF5, AFM, AGAP2, ALKAL1, AMN, APLN, ARHGEF38, ARMH2, AZI2, B4GALNT1, BACE2, BOLA2, BRWD1, BTF3, C19orf33, C1orf141, C2CD4D, C6orf58, C9orf50, CA1, CAMK2B,
CBX2, CCDC180, CCDC195, CCDC197, CCDC83, CCN3, CCR9, CD1C, CD200R1, CD300LG, CD5, CDH19, CDKN2B, CELA3B, CEP295NL, CFAP276, CFAP61, CHIC1, CHP2, CHRM1, CIMIP2C, CITED1, CLC, CLEC16A, CMTM5,
CNGB1, COXFA4L3, CRYGN, CRYGS, CTAGE4, CTNNAL1, CXCR5, CYP2A6, CYTL1, DBX2, DDC, DDX43, DEFB108B, DMRT3, DNAJC6, DRAXIN, DSC3, DST, EBLN1, EFCAB12, EIPR1, EPN1, ERMN, F5, FAM161B,
FAM221B, FAM240A, FATE1, FOXI2, FRAT2, GABARAP, GABRA6, GADD45GIP1, GATA4, GBA3, GPM6B, GPR21, GPR61, GPRASP3, GRAP2, GRP, H1-6, H4C12, HBA1, HDGFL3, HOXD3, HTD2, IDI2, IFITM5, IHO1,
IL5, ILDR1, IP6K3, KCNA1, KCNK4, KNG1, KRT12, KRT20, LAMP5, LDHC, LEF1, LMOD2, LOC124902436, LPAR5, LRRIQ4, MAPRE2, MEIKIN, METTL24, MFAP3, MFF, MGAM, MICB, MISP, MIXL1, MOSPD3,
MSX2, MUC6, MYL4, MYZAP, NBPF10, NCBP2L, NCF1, NDUFAF7, NGEF, NKX6-1, NLRP9, NMI, NMNAT3, NOS2, NPAS4, NPIPA7, NR0B1, NRAP, NRN1L, NUCB1, NUGGC, OC90, ODF4, OLAH, OPRL1,
OR51B5, OTOR, OXER1, OXGR1, OXT, PCDHB14, PCDHGA3, PCDHGB4, PDGFC, PHACTR3, PHOX2A, PICALM, PLA2G2C, PLEKHO1, PMIS2, PMP2, PNLIPRP3, PNMA1, POMP, POTEC, POU3F2, PRAP1, PRR23A, PSCA, PTBP3,
PTGER2, PVALEF, PVRIG, QSER1, RAB44, RAB9B, RABEP1, RASL10A, REV3L, RHBDD2, RHOA, RLBP1, RORC, RPL26, RPS27L, RRAGA, RTL1, S100A1, S100A3, SAXO3, SCML2, SCRG1, SERPINB4, SFXN3, SGPP2,
SLC13A2, SLC22A25, SLC23A1, SLC23A3, SLC35D3, SLC38A8, SLC39A2, SLC46A2, SLC6A17, SLC6A2, SLC6A4, SMIM43, SMPDL3B, SPAST, SPDEF, SPDYE6, SPMAP1, SRGN, SRL, SZT2, TBATA, TCIM, TEKTL1, TERB1, TEX30,
THOC3, TLE2, TMEM132C, TMEM132D, TMEM156, TMEM168, TMEM52B, TMPRSS15, TNIP3, TNN, TREH, TREML1, TSEN34, TSPAN1, TSPAN11, TTLL2, TTN, TXNDC5, UBL4B, UBN2, UCP1, UGT1A8, UQCR11, VCX, VN1R1,
WDR13, WNT10B, WNT7A, WNT7B, ZAR1, ZNF212, ZNF316, ZNF322, ZNF503, ZNF573, ZNF646, ZSWIM2

Silenced gene: BIRC2
